Organism: Homo sapiens
Source: Harmonizome dataset LINCS L1000 CMAP Signatures of Differentially Expressed Genes for Small Molecules
Set type: small molecule perturbation
Association: gene-small molecule associations by differential expression of gene following small molecule perturbation
Measurement: gene expression by L1000 assay

Increased expression (21):
- PRKAR2B (protein kinase cAMP-dependent type II regulatory subunit beta)
- CTSZ (cathepsin Z)
- COL1A2 (collagen type I alpha 2 chain)
- ISOC1 (isochorismatase domain containing 1)
- PEG3 (paternally expressed 3)
- IGFBP2 (insulin like growth factor binding protein 2)
- FBXO11 (F-box protein 11)
- FST (follistatin)
- PLPBP (pyridoxal phosphate binding protein)
- EGFL6 (EGF like domain multiple 6)
- HSD17B6 (hydroxysteroid 17-beta dehydrogenase 6)
- TMEM158 (transmembrane protein 158)
- CYP4B1 (cytochrome P450 family 4 subfamily B member 1)
- 1060P11.3
- RGCC (regulator of cell cycle)
- MAOA (monoamine oxidase A)
- PPP1R16B (protein phosphatase 1 regulatory subunit 16B)
- CRELD2 (CRELD disulfide isomerase 2)
- STS (steroid sulfatase)
- MEF2C (myocyte enhancer factor 2C)
- TCF4 (transcription factor 4)

Decreased expression (99):
CDKN1B, DUSP1, MYC, VGLL4, HMOX1, PPIF, ADNP, FOXJ3, TIMM9, TCN1, SOX9, TNC, IGFBP6, RBM15, SAV1, TFF3, SLC1A1, MLLT11, XBP1, TMEM243, EED, BAG5, FOXD1, FZD7, TIPARP,
YTHDF1, PFKP, RPP38, CDCA4, LAMB3, ARID4B, HMGA2, FOSL1, CCNF, CDC25A, DNAJB1, KRT17, PDZK1, AKAP12, PROM1, KAT7, SETD5, ADO, KRT15, CYP1B1, SNX11, SOX4, TBP, MARCKSL1, TNFRSF10B,
RGS2, KRT14, SACS, ITPR3, HOXC6, CXCL14, ADAMTS1, SERPINB5, SFRP1, TNFRSF11B, KIN, KRT6B, SCAF8, NFKBIA, CBR3, GEM, VCAM1, KRT7, TRAF4, UGCG, NRIP1, KLHL9, CYTH1, GCLM, FASTKD5,
JMJD6, MTSS1, TM4SF1, TACSTD2, GATA3, GRWD1, ENO2, SLC20A1, ID2, KDM5B, GPRC5A, SMAD7, MED1, LSG1, WEE1, IER3, MAP3K4, RANBP6, USP1, TGFBR3, STAM, SMAD3, NTRK2, WIPF2

Gene list: BRD-K85853281_-666_HA1E_6.0_h_10.0_um
